Organism: Homo sapiens
Source: Enrichr library LINCS L1000 Chem Pert
Set type: genes differentially expressed after treatment with a drug or compound
Resource: https://clue.io/

Up-regulated or higher (17):
- CAPZA2 (capping actin protein of muscle Z-line subunit alpha 2)
- IFT122 (intraflagellar transport 122)
- ANKRA2 (ankyrin repeat family A member 2)
- ARHGDIA (Rho GDP dissociation inhibitor alpha)
- FLJ42627 (uncharacterized LOC645644)
- PPID (peptidylprolyl isomerase D)
- CDKN2A (cyclin dependent kinase inhibitor 2A)
- ADIPOR1 (adiponectin receptor 1)
- ELK4 (ETS transcription factor ELK4)
- HEBP1 (heme binding protein 1)
- AHNAK (AHNAK nucleoprotein)
- SASH3 (SAM and SH3 domain containing 3)
- AASS (aminoadipate-semialdehyde synthase)
- DSP (desmoplakin)
- RBMX (RNA binding motif protein X-linked)
- ADRA1A (adrenoceptor alpha 1A)
- ICOS (inducible T cell costimulator)

Down-regulated or lower (8):
EN1, ARHGAP35, ALPK1, TANC2, CNPY2, BMP15, PCLAF, ARHGAP33

Gene list: CPC001 PC3 24H-o-2050-10.0
